GSE210476 9 V 6 RUTAECARPINE HUMAN
Homo sapiens, Enrichr library RummaGEO DrugPerturbations 2025

Study: GSE210476
Set type: genes differentially expressed after treatment with a drug or compound
Resource: https://rummageo.com/

Up-regulated or higher (13):
DEFB105A SLC38A3 FAM184B CPPED1 ITGAE ATP1B2 PLEKHG5 SMOC1 KCTD4 TALDO1 MECOM GPR68 RARG

Down-regulated or lower (13):
- AARD (alanine and arginine rich domain containing protein)
- ALDH1A1 (aldehyde dehydrogenase 1 family member A1)
- ARHGEF7 (Rho guanine nucleotide exchange factor 7)
- C19orf38 (chromosome 19 open reading frame 38)
- C1QTNF5 (C1q and TNF related 5)
- GPR65 (G protein-coupled receptor 65)
- LUZP4 (leucine zipper protein 4)
- MAML2 (mastermind like transcriptional coactivator 2)
- MESP2 (mesoderm posterior bHLH transcription factor 2)
- MRLN (myoregulin)
- PAQR9 (progestin and adipoQ receptor family member 9)
- PRTFDC1 (phosphoribosyl transferase domain containing 1)
- TMEM252 (transmembrane protein 252)
